Organism: Homo sapiens
Source: BioGRID ORCS
Library: Human CRISPR Library v.1.1 (CRISPRn, knockout, Cas9)
Format: Pool, negative selection
Genes scored: 17995
Analysis: BAGEL
Hit criterion: Score.1 (Bayes Factor) > 0.0
Study: Behan FM (2019), PMID 30971826

Hits (986):
SNRPF, SNRPE, SF3B5, RPS7, RPS28, RPS23, RPL18A, RGPD6, RAN, PRPF38A, PRPF19, PLGLB2, PKMYT1, SNU13, NDUFC2-KCTD14, H2BC7, H2BC3, FAM86B1, CCT4, BCL2L2-PABPN1, DYNC1I2, KIF23, POLR2B, HNRNPK, ABCE1,
CENPK, SOD1, SNRPA1, POLR2A, RPS19, RPL21, PCNA, SF3A3, RBX1, RPL6, SMU1, UPF2, CDC27, AURKB, RRM1, POLR3B, RPAP1, KIF11, TRAPPC3, RPL12, PSMC6, CCT8, SAP30BP, PAFAH1B1, LSM3,
SSU72, RPS4X, PRELID3B, ANAPC10, RPL15, BIRC5, SPC25, RPS15, MED11, PHGR1, NPIPA5, RPL31, BANF1, PUF60, RPS14, POLR1F, DTYMK, PHB2, RIOK1, ERH, RPL37A, SEC61A1, KIN, POLR2F, POLR2G,
CPSF3, DAD1, RPA1, DDX56, DARS1, RPS3, MED4, XAB2, ISCU, PRPF31, DHDDS, MAK16, RPL36, PSMD6, DTL, GINS1, RANGAP1, UBL5, DUT, PSMD12, SNRPD3, INTS11, ATP5PB, EIF1AX, TCP1,
RPS18, MCM6, ECD, RAD51, CDK9, PLK1, PSMC3, TOMM22, CSE1L, PSMA6, SF3B6, NSF, POLD1, RPL10A, FAM133B, RPL3, RBM39, GPN2, WDR77, MRPS10, RPL13, CARS1, XRCC6, ORC6, RPS15A,
RBM14, EIF2S3, SDE2, PPWD1, PSMA7, FBXO5, PSMB3, PSMC5, RPS2, GTPBP4, PPIAL4G, SKIC8, LSM7, RBM17, GGPS1, ACTR10, YJU2, NUTF2, ATP6V1B2, DENR, FKBP1A, PSMG4, POLR3A, EEF1A1, ANAPC1,
POLR2C, TARS1, CENPM, CENPN, MED6, TUT1, LSM5, NCAPG, RPS21, SNRPG, NARS1, LCE1A, CCT6A, SLU7, RACK1, QARS1, RPL36A, RUVBL1, H2AC16, H2BC9, POLR2E, LARS1, SART3, RBMXL1, H2AC14,
DKC1, WDR1, FARSB, CDC123, BRF2, CLP1, RTF2, SF3B3, CHEK1, RPL23A, NCBP2, PSMB7, UBE2I, UBA1, SF1, YWHAE, RPL17, POLR2D, RNPS1, KAT8, PSMD11, PPIL4, PSMB4, VIRMA, RPL23,
RPL8, CENPC, DHFR, RPS11, EEF2, ATP6V1E1, RPL32, SF3A1, CENPE, SNRPD2, RPS5, SRSF3, KARS1, MAD2L1, SPC24, YARS1, USP17L5, PSMB1, CHMP2A, IGBP1, NAPA, EIF4E, PAM16, TOP2A, HCFC1,
TTC27, RPL30, MAGOH, SUPT5H, LONP1, RARS1, RSL1D1, UBE2H, ZNG1A, USP39, SNRPD1, MED20, NUP93, PHB1, CDK1, ESPL1, UBA52, H2BC4, ATP6V0D1, PSMB5, CDC42, EFTUD2, SMG1, SEC61G, SUPT16H,
RPL38, NUP160, RPS9, EEF1G, EIF3F, NUP133, TICRR, RPL26, RPS24, VPS28, SACM1L, MCM5, ALG11, RBMX, CINP, SMG5, NAA38, SARS1, ACTL6A, MZT1, COPS2, INTS9, POLR2L, VCP, UFC1,
SPDL1, POLR3F, GTF2E1, RPL7L1, CCNH, LUC7L3, DDX18, ACTR6, EIF3I, METTL16, LSM2, NIFK, LSM4, H3C13, HMGCS1, MRPL34, PFDN6, ATXN10, MRPS5, GARS1, SKA1, RPS8, H2BC11, FIP1L1, RPL14,
MAP1LC3B, TXNL4A, CDC37, RPL19, NEDD1, POLR1C, NMD3, CFAP298, U2AF1, SYMPK, RPL11, PDCD7, POLR1B, H2BC15, MED31, PRELID1, H3-4, COPS8, CAB39, GTF2B, RWDD4, SRSF2, COPB2, EIF3B, BNIP3,
ARIH1, PHAX, THOC2, YKT6, MRPL10, RCC1, URI1, ERLN, COPS5, VDAC1, ARL4A, ILF2, SNRPB2, CWC22, DBR1, RPL27, SNRNP27, CMPK1, WDR33, AQR, EIF3A, EIF3CL, NAA15, GRPEL1, ATP5F1D,
COPA, PPIL2, SNW1, VPS25, INTS8, PRC1, GNL3, CDC5L, ANGPTL5, ERCC3, TARDBP, CKAP5, RPA3, NPLOC4, RCL1, GINS2, TXNL4B, EIF1, KRTAP5-6, SNAPC1, RPL7, DEXI, SSB, NCBP1, CDC23,
PSMC2, DYNLRB1, GTF2H1, PRAMEF5, RABGGTB, PFDN2, PSMB6, BCLAF1, COPZ1, SRP19, ATP6V1F, BAZ1B, STRAP, RAC1, PSMA3, PPP1R12A, HEPN1, FCF1, ZNF484, BTBD7, RPSA, HAUS3, PSMA4, COX20, CDC7,
RPAP2, UBE2M, NOL10, EEF1B2, POLR2I, TBCA, TPR, DCTN5, RPS20, MRPL36, GGTLC2, COIL, PPIA, TOMM40, MRPS11, TUBA1C, HARS1, EIF4A3, NRF1, CCNK, NME1-NME2, IMP3, SUPT6H, ZNF431, NSL1,
RPS6, BUB3, YBX1, FAM32A, ZPR1, RBBP4, PRPF8, MRPL45, KRTAP19-6, UGT1A5, EIF2B5, BOLA3, ATP5F1C, VARS1, NUF2, AARS1, SSX2, MARS1, BMS1, RCN2, XPO1, PREB, MBD3L3, PRPF40A, RBBP5,
PPP1R7, THOC1, LLPH, PTPN11, SNAPC4, PRAMEF6, SNF8, DAP, PYROXD1, GUK1, TOP1, USP5, TANGO6, GSPT1, RPL34, KRTAP5-7, CTR9, RPAP3, NDUFB3, DYNC1H1, CDC16, CHMP6, AKTIP, RAD21, NCAPH,
CDK7, RACGAP1, BACC1, MCM4, ARHGAP11A, ATP6V0C, CCT5, EIF2B2, CDC20, ORC1, RPL4, RFC5, DPH3, ATP6V1G1, EXOSC7, HNRNPL, ARPP19, YPEL5, CIAO3, RSL24D1, ANKLE2, RNF182, CCT7, SNAP23, TSLIG1,
SKP1, 729574, POLR2H, UTP25, PSMC1, TIPIN, RPS27A, NHP2, NELFCD, THOC7, GRB2, MCM7, U2AF2, PMF1, LGSN, RPS13, NUDT21, TACC3, HEATR1, EIF2S1, LCE2A, ELL, RMP64, CDC73, MYC,
RRM2, NUS1, DHX9, ERVV-2, RRN3, MASTL, MTBP, CTCF, FXYD6, RAMAC, H2AC17, MED17, CRTAM, FSAF1, H2BC12, SLC25A38, TTI2, ATP2A2, UTP6, PNPT1, DYNLL1, RNMT, LAGE3, TUBG1, SLC25A5,
U2SURP, RRP9, CENPI, SF3B4, PCID2, RPLP1, EWSR1, CAPZB, RGS13, LCE2C, GTF2A2, MCM3, POLR3C, CTDP1, DDX41, FAM133A, PIGC, HINFP, UBE2V1, LCE1C, PCBP2, MRPL48, UXT, H2BC21, TRAPPC8,
SAE1, ACTR3, RHEB, ZMAT5, NUMA1, RFC1, AFG2A, DAP3, LAMTOR3, POLR2M, CDK11A, UPF1, SF3A2, URM1, WDR75, TONSL, SLBP, FBXW11, LCE1E, RPS12, RRP15, SYF2, PTTG1, FBXO42, IFITM3,
HNRNPH1, SS18L2, ATP6V1D, GPS1, POLR3K, PDRG1, PSMD14, WDR12, RUVBL2, TRMT11, CCDC59, TTK, ELOB, NOP14, RPS25, POLR3E, NDC80, ATP5MG, DDX47, DHX15, RPL27A, NAT10, CENPW, MAD2L2, PGAM4,
UBE2L3, POTEI, GOT2, UTP11, UBE2D3, PRMT1, DNM2, CCT3, TIMM44, PSMD1, ZRSR2, NUFIP1, IRAK4, DDX54, CDS2, ATP5MJ, EIF2B4, HSPE1, SRP72, MRPL18, EIF2S2, SRSF1, PRPF38B, CACTIN, RPLP2,
DEFB129, AK6, MCM3AP, KANSL2, SRSF7, DNAJC19, POP1, CIAPIN1, BIVM, IDH3A, ZNF782, NUP98, NAA10, LAS1L, COPE, DMAP1, PSMD3, KPNA4, SLC25A3, RBM22, PIGW, TUBA1B, C12orf75, SCFD1, DDB1,
SMG6, HNRNPH3, TCOF1, APIP, SNX6, RPE, KCTD9, DNTTIP2, CYP3A43, STX18, KRTAP5-10, DHFR2, SCD, 9142, TP53RK, CFAP47, LCE1F, NDUFAF2, BORA, PRPF18, CCR4, PAF1, RBMX2, POLD2, TFIP11,
TMED10, SMC3, IER3IP1, SIN3A, PRPF4, EXOSC4, GTF2IRD2B, CDC45, EXOSC2, UFD1, DNAJB6, SEH1L, RPL22, DCLK3, POC1B-GALNT4, EZH2, KRTCAP2, VN1R2, EIF3M, HYLS1, RBM25, ABCF1, SPCS3, CHAF1B, SDAD1,
LTO1, CMC1, WDR82, NARS2, IQCB1, HORMAD2, NOL12, COPS4, TWF1, ZNF705D, TRNT1, PMPCB, SRP68, USP10, SMC6, PSMC4, HJURP, SCAF11, PARP11, KRTAP5-11, POP4, MED28, FARSA, NUDC, OLA1,
KPNB1, RPL35, IPO11, RPA2, ANAPC4, WARS1, ZNF404, PTMS, ANKMY2, USPL1, BRF1, POLA1, BET1, DDOST, MDN1, AK1, PPP3CB, BOP1, ATP5MC2, ISY1, SMC4, SLC25A33, MED7, ARCN1, NUP205,
ATF4, ADHFE1, SAT2, UBA2, CA5A, ENY2, PHF5A, IK, MRPL54, SRRM1, CENPA, NUP62, RAP1B, PPP1R14B, NFS1, EXOSC1, RPL35A, MRPL23, HAUS1, CDT1, TMEM68, ZNF705G, PAIP1, VTI1B, ZNF98,
SAMM50, MAPDA, MTREX, MED27, ATP6V1A, MCMDC2, NUBP1, CLNS1A, FCGR1BP, BYSL, TEX19, COX19, PWP2, TELO2, WDR3, ADSS2, DYDC1, GTF2A1, TIMM23, RIOK2, RNASEK, KIAA1143, MCPH1, DSCR4, DORIP1,
BARD1, NDUFB5, SEC62, OTOP1, ATR, SNRNP70, PSMA5, NSFL1C, PNN, H2AC6, TOPBP1, MED14, TMEM183A, SPOUT1, SGO1, INTS4, ZNF407, PRKRIP1, H2AC15, WDR45, MCM2, RRP1, NUDT4, SPINK14, SMS,
TTI1, TAF1B, BCAS2, H2AC7, PALS2, ERCC2, WBP1, LIN52, LSM6, ELP2, SLC4A7, NOP16, SNRNP25, NUP54, EPCAM, EPRS1, FAIM, SOFU1, GTF2F2, XRCC5, NRBP1, ZNF285, WDR5, DNAJC8, RPS16,
RPLP0, SPANXN2, CD9, EFNB2, IFNA5, GPN1, PDSS1, SUGT1, CAP1, PPAN, FAM220A, RPS6KB1, NDUFB10, PGGT1B, NOA1, RPP14, FLVCR2, CIMAP3, COX17, CHAF1A, SRP9, THOC3, TOMM20, PPP1R11, EIF5AL1,
TRMT112, MED22, FNTA, RRP7A, EIF4E2, UQCRFS1, MRPL1, VNN2, H2AJ, TPX2, ACTR1A, GOSR2, PMPCA, EXOSC6, TAS2R10, FMC1-LUC7L2, TCEAL7, GTF3C2, BRIX1, ABHD17A, SEC63, ARSK, CRIP3, SF3B2, PAK1IP1,
FAR2, GALK2, CHMP4B, ALG13, KIF14, NEK5, HMGB1, NUP214, MSL1, LUC7L2, RNGTT, RFT1, RPF2, MRPS18C, HSBP1, RAD17, RNF180, ESF1, VGLL3, RPL18, GTF2H2C, ZNF212, CPSF2, ISCA2, RBM42,
SSRP1, AGL, C16orf90, SELENOK, SDHD, GABPA, SMIM3, PSMB2, TAF1, AKIRIN2, DLD, COX7B, CHCHD4, CSNK1A1, SRP54, LCE2B, MED21, USP7, EIF3J, CTAGE9, HTATSF1, DEFA4, ACIN1, NOL9, GTF2H4,
DUXA, CD3D, H2BC6, CHMP3, CD58, GPKOW, DHX37, TSG101, NUP42, CRIPTO, HMGN5

Screen: Cell-essential genes in BICR 78
Genes with a Scaled Bayesian Factor (BF) greater than 0 were identified as fitness genes (hits) for this cell line in this CRISPR screen. The modified BAGEL analysis computed gene-level BFs by the sgRNAs by averaging them instead of summing them. A 5% FDR threshold was used.
Cells: BICR 78 (Oral Squamous Cell Carcinoma Cell Line)
Setup: Timecourse, 14 Days
Phenotype: cell proliferation
